menadione-4662
Homo sapiens, Harmonizome dataset CMAP Signatures of Differentially Expressed Genes for Small Molecules

Set type: small molecule perturbation
Association: gene-small molecule associations by differential expression of gene following small molecule perturbation
Measurement: gene expression by microarray

Increased expression (99):
ADAM22 ADM ALOX5AP ALOXE3 ANGPTL4 AQP3 ARC ARG2 ATF3 BAMBI BCL2L11 BMX BPY2 BTG2 BTG4 BTRC CASS4 CDHR5 CDKN1C CHAD CITED2 COL9A3 CRISPLD2 CRYAB CXCR4
CYP2U1 DDIT4 DEPP1 DLX5 DNAJB1 DNAJB4 DUSP1 DUSP2 EGOT EGR1 EGR2 EGR3 FOS FOSB FRK G6PC1 GADD45B GADD45G HMOX1 HOXD1 HSPA1L HSPA2 HSPA6 HUWE1 ID2
IER5 INTS15 ISL1 KCNH1 KCNJ2 KCNQ4 KITLG KLF4 KRT17 KRT6A LGALS9 MYLIP NGFR NHERF2 NR4A1 NR4A2 OSR2 OVOL1 PAK1 PLD1 PLK3 PPP1R15A PSCA PYY2 RAI2
RGCC RGS16 RGS6 RHOB RND1 RND2 RNF39 RRAD RUNDC3A SELENOP SERPINH1 SGCD SLC16A4 SLC34A2 SNAI1 ST8SIA4 STK17B TACR1 TBC1D2 TENT5A TENT5C TNFSF9 TRIM29 ZFP36

Decreased expression (97):
- ABI3BP (ABI family member 3 binding protein)
- ANKRD10 (ankyrin repeat domain 10)
- ASAP1-IT1 (ASAP1 intronic transcript 1)
- ASB13 (ankyrin repeat and SOCS box containing 13)
- BCL2L2 (BCL2 like 2)
- BRIP1 (BRCA1 interacting DNA helicase 1)
- C9orf40 (chromosome 9 open reading frame 40)
- CA9 (carbonic anhydrase 9)
- CASD1 (CAS1 domain sialic acid O acetyltransferase 1)
- CASP8AP2 (caspase 8 associated protein 2)
- CEP112 (centrosomal protein 112)
- CHM (CHM Rab escort protein)
- CTSK (cathepsin K)
- DDX60 (DExD/H-box helicase 60)
- DENND1B (DENN domain containing 1B)
- DENND4A (DENN domain containing 4A)
- DIP2A (DIP2 acetate--CoA ligase A)
- DNA2 (DNA replication helicase/nuclease 2)
- DNAJC28 (DnaJ heat shock protein family (Hsp40) member C28)
- DOCK4 (dedicator of cytokinesis 4)
- EFNA3 (ephrin A3)
- EML4 (EMAP like 4)
- ETAA1 (ETAA1 activator of ATR kinase)
- FAM131A (family with sequence similarity 131 member A)
- FZD3 (frizzled class receptor 3)
- GALNT12 (polypeptide N-acetylgalactosaminyltransferase 12)
- GLCE (glucuronic acid epimerase)
- GPRASP1 (G protein-coupled receptor associated sorting protein 1)
- GTF2H2B (general transcription factor IIH subunit 2B (pseudogene))
- GTF2I (general transcription factor IIi)
- GUSBP3 (GUSB pseudogene 3)
- HELLS (helicase, lymphoid specific)
- HIRA (histone cell cycle regulator)
- HMGA2 (high mobility group AT-hook 2)
- IFIT5 (interferon induced protein with tetratricopeptide repeats 5)
- IFNAR1 (interferon alpha and beta receptor subunit 1)
- IL11RA (interleukin 11 receptor subunit alpha)
- JCAD (junctional cadherin 5 associated)
- KATNIP (katanin interacting protein)
- KIF20B (kinesin family member 20B)
- KLHL3 (kelch like family member 3)
- LIG4 (DNA ligase 4)
- LIN7B (lin-7 cell polarity scaffold B)
- LMNB1 (lamin B1)
- LOC100127972
- LPAR6 (lysophosphatidic acid receptor 6)
- MAMLD1 (mastermind like domain containing 1)
- METTL16 (methyltransferase 16, RNA N6-adenosine)
- MGC12488
- MXD3 (MAX dimerization protein 3)
- NACC2 (NACC family member 2)
- NAV2 (neuron navigator 2)
- NDRG4 (NDRG family member 4)
- NDUFAF7 (NADH:ubiquinone oxidoreductase complex assembly factor 7)
- NEDD4 (NEDD4 E3 ubiquitin protein ligase)
- NUBPL (NUBP iron-sulfur cluster assembly factor, mitochondrial)
- NXPE3 (neurexophilin and PC-esterase domain family member 3)
- OSBPL11 (oxysterol binding protein like 11)
- PAK3 (p21 (RAC1) activated kinase 3)
- PDZD2 (PDZ domain containing 2)
- PEG3 (paternally expressed 3)
- PID1 (phosphotyrosine interaction domain containing 1)
- POLR1HASP (POLR1H antisense, pseudogene)
- PPP4R3B (protein phosphatase 4 regulatory subunit 3B)
- PRSS8 (serine protease 8)
- PTGER2 (prostaglandin E receptor 2)
- RCBTB1 (RCC1 and BTB domain containing protein 1)
- RIGI (RNA sensor RIG-I)
- RPUSD2 (RNA pseudouridine synthase domain containing 2)
- S100PBP (S100P binding protein)
- SARS2 (seryl-tRNA synthetase 2, mitochondrial)
- SCAMP5 (secretory carrier membrane protein 5)
- SHROOM2 (shroom family member 2)
- SKA1 (spindle and kinetochore associated complex subunit 1)
- SLC12A9 (solute carrier family 12 member 9)
- SLITRK5 (SLIT and NTRK like family member 5)
- SMG1 (SMG1 nonsense mediated mRNA decay associated PI3K related kinase)
- SND1-IT1 (SND1 intronic transcript 1)
- SPRY1 (sprouty RTK signaling antagonist 1)
- SRD5A3 (steroid 5 alpha-reductase 3)
- STARD13 (StAR related lipid transfer domain containing 13)
- SYNC (syncoilin, intermediate filament protein)
- TAF13 (TATA-box binding protein associated factor 13)
- TAGLN3 (transgelin 3)
- TGFBRAP1 (transforming growth factor beta receptor associated protein 1)
- TMEM168 (transmembrane protein 168)
- TRIM66 (tripartite motif containing 66)
- TTBK2 (tau tubulin kinase 2)
- TULP4 (TUB like protein 4)
- UNKL (unk like zinc finger)
- USB1 (U6 snRNA biogenesis phosphodiesterase 1)
- WDR37 (WD repeat domain 37)
- ZNF415 (zinc finger protein 415)
- ZNF587 (zinc finger protein 587)
- ZNF671 (zinc finger protein 671)
- ZNF76 (zinc finger protein 76)
- ZNF767P (zinc finger family member 767, pseudogene)
